# BRD-K21075720

Organism: Homo sapiens
Source: Harmonizome dataset LINCS L1000 CMAP Chemical Perturbation Consensus Signatures
Set type: small molecule perturbation
Association: gene-small molecule associations by differential expression of gene following small molecule perturbation
Measurement: gene expression by L1000 assay

Increased expression (57):
GNAI1, VDAC1, MEFV, TCTN2, ACVR2B-AS1, ITGA2, ZNF528, LUZP2, LOC100130331, OPHN1, ZNF816, RRP12, HSD17B8, NINJ1, CYBB, KCND1, NXF2, MME, EDAR, RAP2B, PRRG1, ELOVL6, GTPBP3, RPS6KA1, WWC2,
SEMA4A, BTRC, TXNL4B, CSF2RA, CASP2, SLC1A4, NLRP1, ZNF552, LRRFIP2, LCP1, ARRB2, IMMT, MAP4K4, SELENOP, ACVR1B, SLC12A3, PIM2, RAB11FIP2, MPP1, MYO7A, SCN8A, PMFBP1, ENOPH1, CTSV, SEC14L5,
ANKS1B, ZNF280A, PEX1, RFPL3, CMTM6, FPR3, AQP2

Decreased expression (96):
- NGRN (neugrin, neurite outgrowth associated)
- NPEPL1 (aminopeptidase like 1)
- NR2F6 (nuclear receptor subfamily 2 group F member 6)
- PRC1 (protein regulator of cytokinesis 1)
- COG7 (component of oligomeric golgi complex 7)
- ZBTB33 (zinc finger and BTB domain containing 33)
- PTK2 (protein tyrosine kinase 2)
- ACOXL (acyl-CoA oxidase like)
- ELP1 (elongator acetyltransferase complex subunit 1)
- ATMIN (ATM interactor)
- KIF24 (kinesin family member 24)
- CEP295 (centrosomal protein 295)
- NRG2 (neuregulin 2)
- LOC202181
- PCDHA9 (protocadherin alpha 9)
- ZBTB7C (zinc finger and BTB domain containing 7C)
- FGFR2 (fibroblast growth factor receptor 2)
- GPR135 (G protein-coupled receptor 135)
- ADGB (androglobin)
- MYO7B (myosin VIIB)
- SPATA31F2P (SPATA31 subfamily F member 2, pseudogene)
- FABP2 (fatty acid binding protein 2)
- PLCB3 (phospholipase C beta 3)
- DET1 (DET1 partner of COP1 E3 ubiquitin ligase)
- OPN3 (opsin 3)
- AP5S1 (adaptor related protein complex 5 subunit sigma 1)
- MAPKAPK3 (MAPK activated protein kinase 3)
- PDE6A (phosphodiesterase 6A)
- SLC18A1 (solute carrier family 18 member A1)
- CT62 (cancer/testis associated 62)
- SH3BP5 (SH3 domain binding protein 5)
- ATP4B (ATPase H+/K+ transporting subunit beta)
- CDC20 (cell division cycle 20)
- ZNF91 (zinc finger protein 91)
- SMIM14 (small integral membrane protein 14)
- CCDC71 (coiled-coil domain containing 71)
- YIF1A (Yip1 interacting factor homolog A, membrane trafficking protein)
- POU1F1 (POU class 1 homeobox 1)
- GSTA4 (glutathione S-transferase alpha 4)
- TAS2R9 (taste 2 receptor member 9)
- NDUFAF7 (NADH:ubiquinone oxidoreductase complex assembly factor 7)
- RPLP0 (ribosomal protein lateral stalk subunit P0)
- MTNR1A (melatonin receptor 1A)
- MROH9 (maestro heat like repeat family member 9)
- FBXO11 (F-box protein 11)
- CTNND1 (catenin delta 1)
- SNX29P2 (sorting nexin 29 pseudogene 2)
- ELF5 (E74 like ETS transcription factor 5)
- VEZT (vezatin, adherens junctions transmembrane protein)
- RAVER2 (ribonucleoprotein, PTB binding 2)
- DDC (dopa decarboxylase)
- FAF2 (Fas associated factor family member 2)
- H2BC13 (H2B clustered histone 13)
- LINC02249 (long independently transcribed non-coding RNA 2249)
- BTBD1 (BTB domain containing 1)
- CISD1 (CDGSH iron sulfur domain 1)
- PAX4 (paired box 4)
- POU3F4 (POU class 3 homeobox 4)
- ZNF254 (zinc finger protein 254)
- UQCRB (ubiquinol-cytochrome c reductase binding protein)
- ZNF234 (zinc finger protein 234)
- AGBL3 (AGBL carboxypeptidase 3)
- CRTAC1 (cartilage acidic protein 1)
- SRD5A3 (steroid 5 alpha-reductase 3)
- NPFFR1 (neuropeptide FF receptor 1)
- CCDC144A (coiled-coil domain containing 144A)
- CATSPERB (catsper channel auxiliary subunit beta)
- MPL (MPL proto-oncogene, thrombopoietin receptor)
- MAGIX (MAGI family member, X-linked)
- RPS19 (ribosomal protein S19)
- DNAI1 (dynein axonemal intermediate chain 1)
- DMC1 (DNA meiotic recombinase 1)
- S1PR2 (sphingosine-1-phosphate receptor 2)
- TIMM50 (translocase of inner mitochondrial membrane 50)
- NIN (ninein)
- ZNF135 (zinc finger protein 135)
- C5AR2 (complement C5a receptor 2)
- MYLK3 (myosin light chain kinase 3)
- PCDH11X (protocadherin 11 X-linked)
- LRRC2 (leucine rich repeat containing 2)
- GTF2H3 (general transcription factor IIH subunit 3)
- NCR1 (natural cytotoxicity triggering receptor 1)
- KRTAP1-1 (keratin associated protein 1-1)
- VGF (VGF nerve growth factor inducible)
- CCNJ (cyclin J)
- DIS3 (DIS3 exosome endoribonuclease and 3'-5' exoribonuclease)
- DYM (dymeclin)
- ZNF112 (zinc finger protein 112)
- CACNA2D2 (calcium voltage-gated channel auxiliary subunit alpha2delta 2)
- TM2D3 (TM2 domain containing 3)
- GEMIN8 (gem nuclear organelle associated protein 8)
- PENK (proenkephalin)
- MLYCD (malonyl-CoA decarboxylase)
- TONSL (tonsoku like, DNA repair protein)
- MATN4 (matrilin 4)
- NUP160 (nucleoporin 160)
